Set: RRM2
Organism: Homo sapiens
Source: Harmonizome dataset LINCS L1000 CMAP CRISPR Knockout Consensus Signatures
Set type: gene perturbation
Association: gene-gene associations by differential expression of gene A following perturbation of gene B
Measurement: gene expression by L1000 assay
ribonucleotide reductase M2. This gene encodes one of two non-identical subunits for ribonucleotide reductase. This reductase catalyzes the formation of deoxyribonucleotides from ribonucleotides. Synthesis of the encoded protein (M2) is regulated in a cell-cycle dependent fashion. Transcription from this gene can initiate from alternative promoters, which results in two isoforms that differ in the lengths of their N-termini. Related pseudogenes have been identified on chromosomes 1 and X. [provided by RefSeq, Sep 2009] (NCBI Entrez Gene Database, 6241)
Link: https://ncbi.nlm.nih.gov/gene/6241

Increased expression (249):
CDKN1A, CXCL8, XIC, CCNE2, IFI27, RGS2, HLA-B, TNFAIP3, LTF, TNFSF13B, S100A9, TNFRSF10B, RRAGD, CXCL2, IFI6, KRT14, RGS4, MYBL2, ATF3, SAT1, IL1B, ISG15, G0S2, CDC25A, CHI3L1,
TUBB2A, MICB, CENPU, SERPINI1, PTGS2, BHLHE41, PNP, SCGB2A1, VNN1, RCAN1, FAM111A, S100A8, TAP1, TUFT1, NEU1, PLAUR, KRT5, RRM2, MARCKSL1, CXCL1, TRIM22, SLC25A4, PSMB8, UBR7, ATP6V1D,
HLA-F, SRGN, PSMB9, EIF5A, CSTA, PADI2, IRF7, TJP2, GSTM3, BIRC3, LAMP3, SLC2A10, SLC4A4, FHL2, PTN, LCN2, PPIF, CDK2, GCH1, ADAMTS1, RCBTB2, LY96, TNFSF10, PTGER4, SOD2,
PDZK1IP1, DDB2, SDC4, SCGB2A2, FEN1, ARHGEF2, COCH, RUBCNL, DDIT3, KRT23, IFRD1, AAMDC, DUSP14, PMAIP1, PLAT, FGFR3, ASRGL1, KLHL21, KLHL2, IDO1, ECM1, TCN1, SPINK2, GADD45A, GRN,
VAMP1, SCPEP1, BASP1, MX1, NUSAP1, LIMK2, ADM, CSRP2, CCL20, NKX3-1, PROM1, CTSV, CAPN3, IFT25, ZSWIM8, GPNMB, CEACAM1, HBEGF, GPR137B, TCEAL9, TGFA, FAS, RAD51AP1, YBX3, CFB,
PTPRE, NRIP3, TSPAN13, ADD3, DYRK3, BTG3, ARAP2, SMCO4, CD83, SIK1, XBP1, SLC7A5, CYBRD1, QPCT, SERPINB2, BLCAP, ISG20, SLC20A1, CCNE1, HLA-A, NDRG1, MEA1, LIF, CEMIP2, GSDMB,
MAP1LC3B, IFI16, PITX3, PCLAF, ACTA2, CAPG, DONSON, SLC7A1, SLC1A1, NAGK, CCDC92, ZWINT, IFIH1, SV2A, TCIRG1, NPY, FOSB, SIRPA, OPTN, IL6, CNP, PSMC3IP, VEGFA, MLPH, IL13RA2,
HERC5, CEACAM6, IFI44, STX3, NPC2, MME, SERPINE2, SLBP, TCL1A, HLA-C, WIPI1, PIEZO1, NFIL3, GOLGA8H, MLLT11, SEL1L3, WARS1, IER3, GLRX, REG1A, RTN3, DRC9, CXCL3, FTH1, PNMA2,
DNAJC9, RASGRP3, CXCL10, RELB, TKTL1, ATP10D, MYL6B, SCGB1D2, SGK1, BRCA1, GBP1, ANPEP, AMPD3, IVNS1ABP, NUPR1, ATP6V1F, RUNX1, COL4A1, VIM, LCP1, TNFAIP2, HEXB, TWIST1, PPME1, PXDC1,
CYB5R1, FHL1, RRM1, CPA3, KCNJ16, CLGN, DNAJB9, LGALS3BP, LEF1, LRRN3, FBXW7, GSDME, RADX, CHST15, CSGALNACT2, PFKFB3, PLAAT4, RBBP8, PIP, CX3CL1, MCM2, USP18, SERPINA1, HOXB2

Decreased expression (247):
PLK1, HSPA1A, MAGEA3, TSEN2, RPS4Y1, PIR, CCNA2, AKR1C2, CDC20, KIF20A, TFPI, MYC, TM4SF1, COMMD10, PSRC1, GULP1, PRMT1, MRPS28, MAGEA12, DLGAP5, RAD23B, PSMD10, PPARG, DMAC2L, SLIT2,
NR2F2, H2BC5, TOP2B, FRZB, RIOX2, RBMX, AURKA, GPC3, AKR1C1, GAL, ME1, THAP11, SINHCAF, IMPA2, MNAT1, MTUS1, MRPL12, PLN, MRPL19, RELN, PEX2, ZNF532, AK4, H2AC8, TBL1X,
EFEMP1, SMARCE1, CNOT7, CHD7, NUP37, ODC1, HMGA2, MECOM, FZD2, NBEA, USP7, OLFM1, DIXDC1, NREP, MRPL3, RPS5, ZMIZ1, UBE2E3, IRS1, HSPE1, TMT1A, ZNF652, PTPN13, ZSCAN31, PCBD1,
HEATR1, TIMP3, PDCD2, DEPDC1, AKR1B10, BUB1, CENPF, NMT2, LTBP4, LBR, HSPD1, COL2A1, PBX1, CHMP6, CRYZ, GRB14, KDM5D, MPZL2, PTCH1, PRELP, PFN2, YWHAZ, SEPHS1, E2F5, ESR1,
TRIM16, MRPL42, SET, TRIM44, CDC42, BAG2, NUCKS1, WARS2, NDUFS4, UBL4A, ST6GAL1, PTGIS, CDC123, PCCB, HNRNPA0, IARS2, ARL5A, ITGA6, CDC42EP4, STOML2, TPM4, ADH1B, LMNB1, IFRD2, SEH1L,
TNNT1, MCM3AP-AS1, AMIGO2, TBL1XR1, SCAMP1, SIGMAR1, KLHL9, KIF14, THOC7, NTHL1, ANP32A, HIRA, HNRNPA2B1, KLHL23, CAVIN3, RSL24D1, ANKRD10, MSL2, UQCRC2, PLCB1, BCAS3, SRP72, LAMA4, PPA2, ALDH1B1,
ABCC4, VRK2, CDCA3, COL18A1, CCT4, PUM2, MBNL1, C1QBP, LYRM4, MRPS18B, RARRES2, RAF1, ADARB1, SLC19A1, SLC37A4, FGG, GIN1, PBK, LMBRD1, TSPYL5, SRSF1, FAM86B1, CTPS2, PDGFD, GPHN,
PURA, ATP5F1C, EML4, PSMB1, CAB39, CAPN7, ARID1A, FASTKD2, RMND1, IGF2BP3, CRYZL1, ZMYND11, ESD, NPM3, CPNE3, DCHS1, MRPS27, SHLD2, PODXL, EIF3E, NOTCH3, MLLT10, MKKS, RPP38, LPP,
TUBD1, BCLAF1, AMMECR1, DCAF10, ARB2A, MRPL58, FLNA, MRS2, ECHDC3, FGFBP1, PPP1CB, GTF2I, EPB41L4B, SLC29A2, NR1D2, KLF9, H2BC9, IFT74, VBP1, DARS2, CES1, COG2, FABP7, CITED2, MTREX,
POLR3E, NIPSNAP1, UPK1B, HMBS, GEMIN2, PDLIM2, SFPQ, MYH11, DLAT, MED28, SNRPA, GRHPR, HMMR, SETD5, KANK1, ALDH3A1, U2AF1, FBL, UBE2E1, YWHAE, LANCL1, ARMCX5
